CPC012 VCAP 6H-BRD-A19248578-10.0
Homo sapiens, Enrichr library LINCS L1000 Chem Pert

Set type: genes differentially expressed after treatment with a drug or compound
Resource: https://clue.io/

Up-regulated or higher (3):
- GADD45A (growth arrest and DNA damage inducible alpha)
- NAXD (NAD(P)HX dehydratase)
- SORBS3 (sorbin and SH3 domain containing 3)

Down-regulated or lower (4):
CDKN2D, SMNDC1, AKT1, GUF1
